Set: Olanzapine-23 mg/kg in CMC-Rat-Liver-3d
Species: Rattus norvegicus
Database: Enrichr library DrugMatrix
Set type: genes differentially expressed in rat or human cells and tissues after a compound
Resource: https://ntp.niehs.nih.gov/drugmatrix/

Up-regulated or higher (335):
Psmb4, Sds, Atp5po, Cyp3a23-3a1, Fgf9, Hspb3, Slc25a3, Acaa2, Atp5pb, Pck1, Bag3, Hoga1, Serp1, Il1a, Ndufs6, Ndufb11, Cd14, Reep6, Ahcy, Psmb3, Foxa2, Fasn, Haao, Grhpr, Vtn,
Hhex, Mrps23, Baat, Bola3, Apoa1, Timm10, Cfi, Nlgn2, Lrp11, Serpina10, Ppp1r3b, Gldc, Depp1, Acy1, Spon2, Tmbim6, Pcca, Psme1, Nr1h3, Rai14, Otc, Dusp11, Chpt1, Pcsk7, Rab5if,
Adi1, Ivd, Use1, Ndufv2, Icam1, Cyp2c6, Kank1, Fos, Adh1c, Vps29, Rpsa, Stbd1, Ces1e, Ethe1, Anp32a, Mag, Ceacam1, Manf, Gcgr, Sult1e1, Inhbe, Syt11, Ndufa5, Psma6, Babam2,
Crem, Sod2, Pdcd2, Hadh, Cyp2c22, Sdf2l1, Nfe2l2, Adra2b, Kmt2b, G6pd, Klf6, Atf3, Ppp4r3a, Rpl10, Nr0b2, Cyb5a, Clybl, Cltc, Comt, Ebpl, Papss1, Id2, Gdi2, Prph, Decr1,
Dnajc3, Ppp1r3c, Hp, Mrps28, Nipsnap1, Foxa3, Commd6, Pld2, Cyp7a1, Creg1, Gnmt, Enpp3, Fgb, Egr1, Tm4sf4, Vps51, Bmal1, Fbp1, Serpini2, Masp2, Sec11a, Gstt3, Ghdc, Mtrf1l, G0s2,
Fah, Tacr1, Fmc1, CES5, Cyp2e1, Pola2, Tmem256, Acta2, Skic8, Pah, Pon1, Uqcrh, Psmb7, Nqo1, Gadd45gip1, Hsd17b10, Prdx1, Acly, Mrps35, Acp3, Gdf15, Cyp2c11, Hebp1, Trib1, Rpl35a,
Spp2, Uox, Ifrd1, C5h1orf210, Capn15, Atp5mc1, G3bp2, Pgm1, Ccs, Rpl39, Tsc22d1, Ugt2b15, Samm50, Psmc2, Aox1, Canx, Bkgd, Snrpb, Nptxr, Cyp1b1, Tgfbr1, Tgm2, Chmp5, Acsl5, Hsd17b6,
Prpsap2, Hprt1, Gadd45a, Rpl32, Arf5, Crot, Cxcl1, Rps11, Chst10, Ran, Herpud1, Hspa8, Hsd17b12, Banf1, Sdhd, Lypla1, Tnf, Csad, Dusp2, Vdac3, Rdh16, Mmp2, Katnbl1, Akap4, Ang,
Ephx1, Serpina3n, Tsku, Hmga2, Psmc4, Mrps5, Ier2, Timm23, Cpeb4, Pfdn1, Etfb, Bcap31, Dcxr, Scn4a, Ttn, Apoe, Dapk1, Cox7b, Mfsd2a, Atp5mf, Ndufb7, Hypk, Rnf139, Msrb1, Azgp1,
Glod5, Fth1, Ldhal1, Mif, Shmt2, Tat, Rps15, Zfp36, Gls2, Popdc2, Cycs, Grpel1, Uqcrc2, Khk, Ndel1, Acadl, Rida, Adora3, Sqor, Tpt1, Adra1b, Gclm, Pnrc1, Jun, Sod1,
Rps17, Pdia3, Junb, Slc38a2, Hadhb, Tor1aip1, Ninj1, Btg2, Slc37a4, Gchfr, Scp2, Asxl1, Tarbp2, Slc2a2, Calm2, Ehhadh, Ca3, Smad5, Zfp260, Srsf11, Psma1, Hsd3b7, G6pc1, Agt, Nme1,
Fh, Peli1, Prodh1, Orm1, Atp1b1, Gck, Psmd9, Osgin1, Ldha, Rps7-ps20, Ggh, Ctsc, Perp, Gamt, Me1, Pklr, Atp5f1c, Acsl1, Slc38a4, Sephs2, Cmbl, Nupr1, Tst, Ddc, Npm1,
UGT1A6, Psma4, Atp5f1d, Chchd3, Cth, Hpn, Rps3a, Nme2, Rps10, Bhlhe40, Mpst, Alpk3, Kmo, Pdk4, Mbl1, Mrpl16, Plk2, Unc5a, Ppm1b, Faap24, Cyp3a18, Pdk1, Fahd2a, Ndufb10, Vmp1,
Akr1d1, Timm13, Ghr, Zfp36l1, Rps19, Abat, Ugdh, Hspe1, Gsta2, Slc25a25

Down-regulated or lower (265):
Papss2, Mrpl15, Cd74, Cideb, Abcc6, Nr1h4, Ccl6, Fbxo7, Adipor2, Ibsp, Dram2, Sparc, Adhfe1, Egfr, Amfr, Apoa2, Klc1, Pi4ka, Acsl4, Pnpla2, Gusb, Prdx4, Idi1, Wbp2, Pabir1,
Ndufb5, Gstm1, Gsta3, Avpr1a, Dpys, LOC679725, Ranbp9, Gckr, Mst1, Selenof, Phlda3, Kdelr2, Glul, Serping1, Pigr, Gbe1, Klkb1, Serpina3m, Hmgn1, Acaa1b, Pecr, Cyp2f4, Ces1c, Dynlt3, Tmed10, Napa,
Selenop, Thada, Cxcl12, Uso1, Tmpo, Tmem176a, Cp, Pnp, Tmem183a, LOC120101643, Cul3, Sc5d, Rnls, Rnf10, Kynu, Hibadh, Stk10, Pitpnb, C2, Znrf1, C3, Xylb, RT1-Da, Ebp, Stat2,
Hacl1, Ei24, Stap2, Rack1, LOC120102456, C1qc, St3gal6, Lypla2, Pgap6, Echs1, Nsdhl, Dnajc9, Pkig, Tubb4b, Hao2, Naxd, Cyp4f6, Igfbp3, Clp1, Gsap, Lman1, Cdv3l1, Fcgrt, Cyp1a2, C10h5orf15,
Diaph1, Mgmt, Dlc1, Ythdf1, Dpp4, Apoc1, Hspa5, Fads2, Derl1, Stmn1, Alb, Dhrs3, Pacc1, SULT1C1, Lhpp, Pttg1ip, Slc25a30, Stt3b, Sult2a1, Rps8, Cavin3, Tram1, Nfib, Serpind1, Slc40a1,
Ltap1, Msl2, Cpb2, Spcs3, Stac3, Phb2, Acox2, Srd5a1, Rarres2, Psmd2, Mtarc2, Scarb1, Notch2, Nedd4, Prodh2, RGD1561181, Mtch2, Gabarap, F10, C13h1orf115, Tmt1a, Fabp1, Rps6, Hrg, Abhd2,
Rnf114, Npc2, Plcg1, Atp5f1a, Abcb11, Lrp1, Fetub, Gc, Eci3, Cdc50a, Coa5, Sult1a1, Pyroxd2, Tcp1, Sert1, Pgrmc2, Ammecr1l, Akr1c14, Kcna2, C1qa, Pon2, Wbp1l, Clu, Cops9, Cd302,
Smpd1, Clpx, Enpp2, Ptpn11, Plpp3, Fmo1, Slc10a1, C17h6orf62-ps1, Xpo7, Pkdcc, Tmem254, Sptbn1, Acox1, Eef1g, Rnase4, C4bpb, Itpa, Fndc3a, Rcl1, Cxxc5, Ctsf, Dek, Itih4, Sdc2, Lyve1,
Ppp2r1b, Mrfap1, Furin, Serpina3c, Copz1, Nrbp2, Apcs, Prkd3, Lmbrd1, Sypl1, Tmem205, Tmed9, Arg1, Selenoi, Ybx3, Smim14, Kdelr1, Inmt, Myh9, Rps20, Tprg1l, Mat1a, Acadm, Zfand6, Plbd2,
Fabp7, Arl2bp, C9, Dnajc15, Slco2b1, Anapc2, Ddx6, Maob, Msmo1, Nrep, Map2k5, Rpl6, Pemt, Serpina11, Acad8, Rbpms2, Ip6k1, Ftcd, Fads1, Pgam1, Itih3, Gk, Apoa5, Tmed7, Slc22a18,
Arap1, Kat2b, Wsb2, Mpnd, Atp5mc3, Dmgdh, Pcbp1, RGD1565157, Atp6ap2, Sf3b2, Gars1, Mgst1, Marchf6, Nit1
